Organism: Homo sapiens
Source: Enrichr library LINCS L1000 CRISPR KO Consensus Sigs
Set type: genes differentially expressed after knockdown, knockout, mutation or overexpression of the named gene
Resource: https://maayanlab.cloud/sigcom-lincs/#/Download

Up-regulated or higher (246):
A2M, ABCA8, ABLIM1, ACKR3, ADAR, ADARB1, ADIRF, ADO, AGT, AKAP8, ALDH5A1, ANOS1, APLP2, APOLD1, AQP1, AQP3, ARHGEF18, ARNT2, ASAP1, ASPH, BCAP31, BCAR3, BMP2, BTG3, CA2,
CALML3, CASK, CBX1, CCT5, CDH5, CEACAM5, CEACAM6, CELSR1, CHD1L, CHGB, CHN1, CLCA4, CLIC5, COL15A1, COL4A5, CPA3, CPE, CRABP2, CTNNA1, CXADR, CXCL13, CXCL14, CXCL2, CYP26B1, CYTH1,
DAAM2, DAB2, DCTN4, DDX21, DDX39A, DDX3X, DKC1, DNAJA1, DNAJA3, DST, EEF1A2, EGFL6, EGLN3, EGR2, EIF2S3, EIF3B, EIF4G1, EIF4G2, EMP1, EPB41L3, ETS2, EZR, FABP4, FABP5, FBLN2,
FCGBP, FERMT1, FKBP4, FLT1, FN1, FNDC3B, FOXF1, FSTL1, FZD10, FZD5, GABRE, GJA1, GRB7, GREM1, GSDMB, HBEGF, HEY1, HK1, HNRNPAB, HNRNPM, HOPX, HPGD, HSPA1A, HSPA5, HSPA9,
HSPB8, ID1, IFI27, IFI44L, IFIT1, IL13RA2, IRAK1, IRS2, ISG15, ITGA6, ITPKB, ITSN1, IVNS1ABP, KLF5, KLF6, KPNB1, KRT1, KRT14, KRT16, KRT17, KRT6B, LAMB3, LAMC2, LAP3, LAPTM4B,
LARP1, LEPROTL1, LIMCH1, LPCAT1, LPL, MACF1, MAF, MAOB, MAP7, MCL1, MEIS1, MET, MGLL, MMP1, MMP10, MMP3, MSN, MX1, MXI1, MXRA5, MYO1B, MYO1D, NAP1L4, NAV2, NBPF10,
NDNF, NIT1, NPIPB3, NR4A2, NTRK2, NUP85, OAS3, OGT, PAPSS2, PCDH17, PCK1, PDGFD, PDLIM1, PDZD2, PI3, PIK3C2B, PIM1, PLS3, PMP22, PODXL, PPL, PRDX2, PRKD2, PRKDC, PRNP,
PRPF3, RAB8A, RAPGEF2, RAPGEF5, RBM34, RBMS1, RGCC, RGS1, RGS5, RIN2, RPL10, RREB1, RSAD2, S100A2, SCD, SCG2, SDC4, SDHA, SEC14L1, SEL1L3, SEMA5A, SEMA6A, SERPINB5, SFN, SH3BP4,
SIK1, SLC16A1, SLC16A6, SLC20A1, SLC2A5, SLC39A8, SLC7A11, SLCO4A1, SNAI2, SORL1, SOWAHC, SOX9, SPARCL1, SPATS2L, SPINK1, SPOCK2, SPON1, SPRR1A, SPRR1B, ST6GAL1, STIP1, STK10, SYNM, SYNPO, TASOR2,
TBX3, TENT4A, TENT5A, TFAP2A, TFRC, TGFB3, TIMP3, TM4SF1, TNS1, TP63, TPD52, TRIM14, TSPAN3, TSPAN8, TUBA4A, TXLNA, VPS28, VWF, WFDC1, XPO7, ZNF395

Down-regulated or lower (238):
CSTA TXNIP EYA2 SESN1 RWDD1 ITGA4 SMARCD2 WASHC3 CPVL CALB1 FPR1 CXCL12 LRRC17 APOC1 NME4 RGS10 MYT1L SYNGR3 LTF NR2F2 CCDC59 NRGN FCER1G MRPL23 LCN2
MYL6B VAV3 NDUFA3 RPS27L CETN2 TBC1D9 S100A9 CSGALNACT1 STAR SLC25A11 FGL2 HLA-DOB IGFBP1 CRLF1 NUDT11 SELENOW IGFBP2 RPS4Y1 SLC27A5 PHYH ZNF277 FXYD2 KRCC1 DYRK4 SERPINB9
STK38L BMP4 AKR7A3 STK39 PTX3 SH3TC1 ALCAM GABRP TPD52L1 AIF1 CCL5 CD1B AKR7A2 NIPSNAP2 MGP OSBPL8 LIPT1 CYP1B1 TMX4 FHIT CD8A SFRP1 R3HDM2 TESC RPS5
WFDC2 PLAAT4 PIN1 CLEC11A TMEM14B METRN BST1 MAL HDDC2 DLK1 CD2 CRYL1 PEG3 FIS1 NID2 ARL6IP5 CDKN1C THYN1 FKBP1B LILRA2 TMT1A HLA-DMB TNNT1 PFDN5 PADI2
PRKCB CST3 HSPB1 RAD23B PRKAR2B MRPL57 TRAPPC2L GALNT1 SERPINA3 PKIG VCAN RWDD2B VTCN1 RDH11 TSPAN6 CAPN6 APOC2 ANO3 SERPINF1 POLR2I HCK FAM171A1 ALDH2 APOBEC3G ITM2A
AIP ATP5MC2 CD3D SCN3A CA12 MRPL33 FCN1 GTF2H5 RASGRP1 PTGES EMC9 TIMM9 PACSIN3 PENK ALDH1A1 EFNB3 ANXA6 ABHD11 DNTT PCP4 CD4 ZNF226 UGP2 RGS4 RAG1
DPYSL2 TIMM8B EAPP NEK2 PCCA APOBEC3B NAT1 ICAM2 PAN2 ZBTB18 PLBD1 CYP2E1 GNG7 LSM1 TNFAIP8 ADAP1 TSPAN31 CD3E FGG NME5 LYN IFT52 TIMM22 EPHX1 E2F2
EFEMP1 P4HA1 NPC2 S100A8 ARHGAP26 IFT20 THOC7 IFI30 IGFBP5 NUDT9 MS4A6A CD1E POLB S100A12 S100P ATP5MF LYZ ADD3 PEG10 CFP PRKCQ SLC5A6 NRN1 NTS COX7A2L
PLOD2 NMU CCP110 DCXR AGR2 HOXC6 POLR2G LY86 IKBKE GLB1L2 KYNU FAM162A SSBP2 ACOX2 MYB MRPL40 RBX1 LBP STEAP1 IDH2 COMMD8 APIP PDP1 CNIH1 DPYD
DEPTOR TSPYL5 PLCB1 COPS7A GLIPR1 IL2RG NUPR1 GTPBP8 LIN7A LYRM4 MLF1 LST1 ERAP2

Gene list: PSEN1
